Organism: Homo sapiens
Source: KnockTF
Method: differential expression after knockdown or knockout of a transcription factor or cofactor; direction is not given

Most changed genes, in the source's order (500):
DIRAS3 CXCL6 CFL2 ALDH1A1 PLP2 TMEM65 ADH7 AUH CD4 ADAMTS5 TMEM255A H2BC21 HAPLN1 PDK4 SLC25A21 PTGFR MT1G DKK1 LIN7A CTXN1 PALM2AKAP2 IL36A RS1 IFT74 TMEM67
KCNJ2 LMLN AFF4 RYR3 DHX8 DDX27 TMEM100 MAF1 ZNRD2 GALNT1 CD63 INSM1 ZFPM2 TFAP2C CEBPG TPK1 TENT5C THAP2 BBS12 OR10G8 GUCY1A2 GRP QDPR PCSK1N PAPPA
AKT1S1 ROR1 SCAMP2 CGB1 WDR35 APP UBE2V2 MOB3A TNRC6C GALNT6 CFAP36 TNS4 NMU SSBP2 EFNB2 GBP2 FBXO8 ALPG NTSR1 TTC8 GJB2 VCX LAMC2 NR1D1 AGTRAP
DKK2 KDR NOMO3 EVI2A CIZ1 GRB14 PRM3 H3C2 GBP5 GOLGA1 CEMIP GCA TSPYL5 TUBE1 MEF2C PTX3 SOX9 DMXL1 STK38L KRTAP21-1 CCNY TAGLN3 CLEC11A CLOCK KCNS3
EIF5A CC2D1A GPC4 TMEM102 SMPDL3A SETBP1 GEMIN8 CCR4 ABCD2 CMKLR2 GBP4 LACTB2 RDH5 NR4A2 FGFR2 MOB3B RCC1 TNIP3 EPS8L3 RBM7 PTPN18 DGKI KCNE4 CCL18 TMEM121
SDHAF3 PREP DISP1 CYYR1 PSENEN CHAD ST3GAL5 SELENOT ATP5MG PUS3 TNFRSF21 RFK PHOSPHO1 FABP2 ATOSA DNAI4 CDKL3 NXPH3 BLZF1 GJA3 CDH1 RPGRIP1 DUS4L CBFB PRRG2
KHDRBS3 CDH6 FMO1 ZP4 TRMT10C CNTN5 RIMBP2 ZNF628 SLC1A3 F2RL1 PAIP1 C5AR2 GATA6 ASAH2 TRIO MYB DCUN1D1 SLC28A1 SAMD10 CCDC38 CD1B GANC RAMAC CCDC91 OR10K2
IL19 HYCC2 COQ10A SKAP2 RNF141 UNC13C CYP4X1 ALYREF ADAMTSL3 MYO18A SLC1A5 ITPR2 SPA17 TNNI3 SLC12A2 FRRS1 YOD1 MBD5 HMOX1 ZFAND2B SLC35D2 LRRC40 MAGI2 ANK2 PNPLA2
NOMO2 KLHL12 PARP9 APOH RIDA SNCA CPN1 TRPM1 MTARC1 ST6GALNAC5 ARG1 TSPAN13 TNFSF13B RRM2B HCP5 TM4SF4 TNFRSF17 TAT LYZL6 RASSF2 NLGN1 DTNB SIDT1 CLDN9 SULT1C2
MMP17 GPR82 SLC6A4 CACNA1F ACP5 STARD4 PHACTR2 KCNB1 PBOV1 SEMA6D ING4 ADAMTS9 NSMCE1 NSUN6 HBP1 S100B SHE CCDC34 CTHRC1 WNT7A CCL5 KLRF1 CSDC2 TRMT10A CLDN1
MMUT FST DUXA CA1 GBA3 C1QL1 NDUFA10 COL4A4 BDKRB1 DDAH2 ZNF75A EPPIN OR51D1 CEACAM6 RSPO3 ABLIM3 NUDT15 JSRP1 DYNC2LI1 IQCF2 ADD2 DLEU2L MAP3K13 ULK3 A4GALT
CHRM5 DLGAP3 CCT6B NDUFA5 FZD2 SLC16A10 REXO1 RGS17 CDCA8 ZNF83 QTGAL JAKMIP2 TRIT1 TGFBR3 B3GNT3 PDF CNKSR1 GDF1 RBBP6 DMTN GPR153 ARL3 RARG SCRN3 EHMT2
RAPGEFL1 IBSP SORT1 ANOS1 UBE2S SBSN TLL1 UGT3A2 OR7A10 ZDHHC1 OR4F6 EPHX1 STX18 GEMIN5 VILL LGR4 SENP8 SPATA18 PEG3 MYL5 BAAT DSG1 CD80 C1RL PLD3
XRCC2 OR6K6 PROM1 LANCL3 RTP2 NTNG1 SYNGAP1 BRI3 ZCCHC2 ABHD13 EPM2AIP1 SF3A2 HS6ST2 GLRA2 KLF5 MLANA RPS6KB1 LDLRAD2 MS4A6E SCIN MLF1 FAM24A TINF2 DNAJB9 CHST1
BST2 SENP6 MAGOH IER5 APOL5 GLDN RPH3A CALCR EEF1E1 DRC9 STAC2 LEO1 COQ3 DYDC1 DPPA5 FYCO1 SCAMP4 PKP2 DCBLD1 SLC31A2 RAB25 SPINK4 CEMIP2 NFIA CEP68
TMC2 GABRB1 BTN3A1 JAKMIP1 DDIT4L ELAPOR2 MS4A2 GALNT5 BSCL2 PTGDS DNALI1 BTLA RAG2 FIS1 HK3 OR2AG2 LMNB1 PMS1 GADL1 TIE1 NETO2 DSG2 CTNNBIP1 SGCG AVP
LPL CCNG2 CCHCR1 SLC12A8 PHEX DOCK2 UGT1A9 MAN1C1 H2AC7 AKAP8L NDUFA7 IFT52 EIF2S1 EMILIN2 PRCC RDH12 IMPG1 TFDP3 KAT7 ATP13A5 RNF152 RGS6 EGLN2 ACE2 PFDN1
GSPT1 SLC7A6OS ZNF140 ZNF462 OR4D11 C2CD5 YIF1B CFB EXOC8 LMOD3 ZNF157 CSTA IHO1 HK2 RAB9A CPQ ALOX5AP CRYGA MICA FOLR3 USP6 PBXIP1 LNX1 TRIM6-TRIM34 CACHD1
MRPS14 TAF5L SHROOM4 PLAC1 FBXO32 ADAMDEC1 IL6 SERPINB8 CHST9 S100A7 KRTAP10-11 CACNG1 CD2 ASGR2 SERPINB12 AMDHD2 ODF4 HS3ST1 TUBGCP2 PLAT UTRN KCTD6 SERPINF1 ADAM7 OTC
ROBO2 HNF4G OR5H2 ABCA13 CHCHD1 GNA14 DKK4 CPO CACNG3 ACTR8 PEX14 LCT HTR3E MS4A7 OR10J5 CEACAM8 LIME1 TIPE3 PLAAT2 KIAA1958 DDAH1 ASB5 CDH12 ABHD8 HOXC6

Perturbed factor: PITX2 (DataSet_01_54)
